CRCGN012_HEPG2_24H:D20
Homo sapiens, Harmonizome dataset Carcinogenome Chemical Perturbation Carcinogenicity Signatures

g-butyrolactone 19.6 um perturbation at 24 h in HEPG2 (Carcinogenome)

Set type: small molecule perturbation
Association: gene-small molecule perturbation associations by differential expression of gene following small molecule perturbation
Measurement: gene expression by L1000 assay

Increased expression (72):
- P4HTM (prolyl 4-hydroxylase, transmembrane)
- CIAO3 (cytosolic iron-sulfur assembly component 3)
- ABCC5 (ATP binding cassette subfamily C member 5)
- BACE2 (beta-secretase 2)
- E2F2 (E2F transcription factor 2)
- RPP38 (ribonuclease P/MRP subunit p38)
- PPP1R13B (protein phosphatase 1 regulatory subunit 13B)
- HERC6 (HECT and RLD domain containing E3 ubiquitin protein ligase family member 6)
- CHMP6 (charged multivesicular body protein 6)
- CBR3 (carbonyl reductase 3)
- ADRB2 (adrenoceptor beta 2)
- INPP4B (inositol polyphosphate-4-phosphatase type II B)
- ATP11B (ATPase phospholipid transporting 11B (putative))
- PRR15L (proline rich 15 like)
- PPARG (peroxisome proliferator activated receptor gamma)
- GATA3 (GATA binding protein 3)
- GARRE1 (granule associated Rac and RHOG effector 1)
- RXYLT1 (ribitol xylosyltransferase 1)
- CLPX (caseinolytic mitochondrial matrix peptidase chaperone subunit X)
- TIAM1 (TIAM Rac1 associated GEF 1)
- MAST2 (microtubule associated serine/threonine kinase 2)
- CREG1 (cellular repressor of E1A stimulated genes 1)
- LSR (lipolysis stimulated lipoprotein receptor)
- KDM5A (lysine demethylase 5A)
- EPHA3 (EPH receptor A3)
- CTSE (cathepsin E)
- CYCS (cytochrome c, somatic)
- SKAP1 (src kinase associated phosphoprotein 1)
- JADE2 (jade family PHD finger 2)
- CATSPERG (catsper channel auxiliary subunit gamma)
- ZNF589 (zinc finger protein 589)
- CCNH (cyclin H)
- GRIK4 (glutamate ionotropic receptor kainate type subunit 4)
- ANO10 (anoctamin 10)
- FRG1 (FSHD region gene 1)
- ZNF280B (zinc finger protein 280B)
- GPER1 (G protein-coupled estrogen receptor 1)
- MC3R (melanocortin 3 receptor)
- MCRS1 (microspherule protein 1)
- GJA5 (gap junction protein alpha 5)
- IKZF1 (IKAROS family zinc finger 1)
- SERPINE2 (serpin family E member 2)
- NABP2 (nucleic acid binding protein 2)
- PCNA (proliferating cell nuclear antigen)
- PTK6 (protein tyrosine kinase 6)
- IL12RB1 (interleukin 12 receptor subunit beta 1)
- XPNPEP2 (X-prolyl aminopeptidase 2)
- PSORS1C1 (psoriasis susceptibility 1 candidate 1)
- IL12A (interleukin 12A)
- EMC10 (ER membrane protein complex subunit 10)
- EMX1 (empty spiracles homeobox 1)
- PRSS50 (serine protease 50)
- PAX7 (paired box 7)
- TBPL1 (TATA-box binding protein like 1)
- GTF3C1 (general transcription factor IIIC subunit 1)
- SFTPB (surfactant protein B)
- LGALS4 (galectin 4)
- INTS3 (integrator complex subunit 3)
- CD247 (CD247 molecule)
- POLM (DNA polymerase mu)
- CYP3A5 (cytochrome P450 family 3 subfamily A member 5)
- PCDHGC3 (protocadherin gamma subfamily C, 3)
- CASP9 (caspase 9)
- CD1C (CD1c molecule)
- COL19A1 (collagen type XIX alpha 1 chain)
- CDHR2 (cadherin related family member 2)
- ACVR2B (activin A receptor type 2B)
- MYL2 (myosin light chain 2)
- POU3F3 (POU class 3 homeobox 3)
- PMF1-BGLAP (PMF1-BGLAP readthrough)
- AIRE (autoimmune regulator)
- DPPA4 (developmental pluripotency associated 4)

Decreased expression (44):
LDHD, FASTKD5, CDKN1B, TARBP1, CNDP2, DNAJA3, HAT1, POLR2I, PKIG, ST6GALNAC2, IARS2, CCNB1, CAB39, ITGB1BP1, PTPRK, CAPNS1, ZMIZ1, FGFR4, MAPK13, PRPF4, CPSF4, MTCH1, ERBB2, RHEB, EIF5,
CEBPB, RGS2, TBCC, CCDC86, RPS5, SULT4A1, NGRN, ARPC1A, CDPF1, POLR2B, IGF2BP2, XRCC5, RAB5IF, PRKRA, USPL1, AHSA1, RBM7, PHOSPHO2-KLHL23, OLFML2A
